Organism: Homo sapiens
Source: Enrichr library HDSigDB Human 2021
Set type: gene signatures collected for Huntington's disease research
Resource: https://www.hdinhd.org/

Genes (910):
AAK1 ABHD12B ABI3BP ABLIM2 ABRACL ACAP3 ACER3 ACSL6 ACSS3 ACTB ADAM23 ADCY1 ADCY5 ADCYAP1R1 ADRB1 AFDN AFF3 AGAP2 AGAP3 AIDA AKAP10 AKAP12 AKAP5 AKIRIN2 AMER2
ANKRD10 ANKRD33B ANKRD34A ANKRD40 ANKRD44 ANKS1B ANLN ANO6 ANTXR1 ANTXR2 AP1S2 APBA1 AQP4 ARF3 ARGLU1 ARHGAP18 ARHGAP20 ARHGAP21 ARHGAP26 ARHGAP32 ARHGAP42 ARHGAP5 ARHGEF26 ARHGEF7 ARL6
ARL6IP6 ARMC3 ARMCX4 ARMCX5-GPRASP2 ARPC5L ARPP21 ARRB1 ARRDC2 ARRDC3 ARRDC4 ASAH2 ASPHD2 ASXL1 ATAD1 ATCAY ATL1 ATP2B2 ATP5MK ATPAF1 B3GALNT1 B3GAT2 B3GLCT B3GNT2 B3GNT5 B4GALT6
BAG4 BANP BBS7 BBX BCAT1 BCL11A BCL11B BCL2L11 BCL6 BDH2 BEND6 BEX1 BEX2 BMP2K BMPR1B BMPR2 BOC BOK BOLA3 BRWD1 BSPRY BTBD10 BTBD7 C1QC C1QTNF4
CAB39L CACNA1B CACNA1E CACNB4 CADM1 CALN1 CAMK1D CAMK2N1 CAMK4 CAMTA1 CAPS2 CARMIL2 CARNMT1 CCDC34 CCDC88C CCM2 CCNT1 CCNY CD109 CD36 CDC50A CDH8 CDK13 CDK19 CDK5RAP2
CELF2 CELF4 CELF5 CEP41 CERS1 CFAP100 CFAP126 CFAP300 CFAP36 CFAP43 CFAP52 CFAP70 CFLAR CGNL1 CHMP3 CHPT1 CHRM1 CHST5 CHST6 CIMAP1B CLDN11 CLIC6 CLIP3 CLMN CMPK2
CMTM6 CNFN CNIH4 CNKSR2 CNST CNTN2 CNTNAP3 CNTNAP3B CNTNAP3C COA6 COL27A1 CORO1C COTL1 COX7B CP CPLX1 CPLX2 CPM CPNE4 CPNE5 CPT1C CRACDL CRB1 CREB5 CREBRF
CRISPLD1 CRTAP CSMD1 CSPP1 CSRNP3 CTXN1 CXCL14 CXXC5 CYB5B CYBRD1 CYP2U1 CYP4X1 CYRIA DAAM1 DAB2IP DACH1 DACH2 DCAF12 DCC DCLK1 DDR2 DDX54 DGAT2 DGKE DGKH
DGKI DIO2 DIP2B DIPK2A DIRAS1 DLC1 DLG1 DLG2 DLGAP1 DLGAP3 DLL1 DLX6 DNAH5 DNAI4 DNAJA2 DNAJC12 DNAJC5 DNALI1 DNER DNM1L DOCK4 DOCK5 DOCK7 DOCK9 DOK6
DPP6 DRC11 DST DTNA DTNBP1 DTX3L DYNC1LI2 DYNLRB2 EFHB EFR3B EGR1 EHF EID2 EIF4E3 EIF5A2 ELAVL1 ELL2 ELMOD1 ELOVL7 EMX2OS ENAH ENTPD2 EPB41 EPB41L4B EPHA4
EPHA7 EPHB1 EPHX4 ERBB3 ERBIN ERICH3 ETNK1 ETS1 EXOSC6 F11R FAHD2A FAHD2B FAM107B FAM124A FAM162A FAM167A FAM168B FAM171B FAM181B FAM81B FAR2 FAT3 FAXC FBLL1 FBXL16
FBXO16 FDFT1 FGF14 FIBIN FIGN FKBP11 FKBP5 FLT4 FMNL2 FNBP1 FOXN2 FOXP1 FOXP2 FRAS1 FRMD6 FRMPD4 FYRD1 G2E3 GAB1 GABRA1 GABRA4 GABRB2 GABRB3 GABRD GABRG1
GALNT15 GALNT17 GAREM1 GASK1B GBP1 GBP2 GBP3 GDAP1 GFAP GFOD1 GJC1 GKAP1 GLCCI1 GLIS2 GLIS3 GLRB GLT1D1 GNA13 GNB4 GNG7 GOLIM4 GOLT1A GPR137C GPR155 GPR158
GPR27 GPR85 GPRASP2 GPRC5B GPSM2 GRAMD2B GRIA2 GRIA3 GRIN2A GSK3B GSKIP GUCY1A1 HABP4 HACE1 HENMT1 HEPACAM HES6 HHATL HIGD1A HIP1 HIPK2 HNRNPA2B1 HNRNPU HOMER1 HOOK1
HPS3 HS3ST4 HS3ST5 HS6ST2 HS6ST3 HSPB8 HSPD1 HUWE1 IFNGR1 IGDCC4 IGFBPL1 IKZF2 IL17RA IL17RB IL17RD IL6R INO80D INPP4A IRAG1 IRF2BP2 ITFG1 ITGB8 ITPKB ITPRID2 ITPRIPL2
JAKMIP1 JAZF1 JCAD JPH1 JPH3 JPH4 JPT1 KANSL1 KAT2B KAT6A KCNA1 KCNA2 KCNC1 KCNIP2 KCNIP4 KCNMA1 KCNMB4 KCNQ5 KCTD1 KCTD15 KCTD4 KIAA1549L KIF1B KIF5A KIF5B
KIFC2 KISS1R KLF6 KLHL13 KLHL24 KLHL29 KLHL5 KMT2C KMT2E KRABD5 KRCC1 KRT222 KSR2 LARP7 LATS2 LCOR LDLRAD3 LEPROT LGALSL LHFPL3 LHFPL4 LIFR LIX1 LLGL1 LMBR1
LMO3 LMTK2 LNP1 LNX1 LONRF2 LPAR3 LPCAT2 LPGAT1 LPP LRATD1 LRATD2 LRP10 LRP11 LRP2 LRRC10B LRRC4B LRRC4C LRRC7 LRRC73 LRRN1 LRRTM1 LYSMD2 MACROD2 MAFK MAGEE1
MAL2 MALAT1 MAML2 MAN2A1 MANEAL MAP2 MAP3K20 MAP3K8 MAP4 MAP4K4 MAP7D2 MAPK1 MAPK9 MARCHF4 MASP1 MAST4 MBNL1 MCC MDM4 MEG3 MEGF10 METTL9 MGST1 MIB2 MICU3
MINDY1 MIR100HG MKKS MKLN1 MOB1B MOBP MPC2 MPP7 MRO MS4A7 MSI2 MSRB3 MTA3 MTMR10 MTURN MTUS1 MXRA7 MYLK MYLK3 MYO5A MZT1 NADK2 NAMPT NAP1L5 NAPB
NASP NAV1 NBDY NBEA NCEH1 NCS1 NDFIP1 NDFIP2 NDRG3 NDUFA10 NDUFAF4 NEAT1 NEBL NECAB1 NEDD4L NEGR1 NEO1 NETO1 NETO2 NEXMIF NFIA NFIB NFIC NFIX NGEF
NHSL1 NLN NOS1 NPAS3 NPHP3 NPL NRSN1 NRXN3 NT5C3B NUDT16 NXPH1 OCIAD1 OCIAD2 OGFRL1 OLA1 OMA1 ONECUT2 OPRK1 OSBPL11 OSBPL8 OSMR PACSIN1 PAK1 PALM2AKAP2 PAPLN
PARM1 PAX6 PCDH10 PCDH20 PCDH7 PCDHA1 PCDHA10 PCDHA11 PCDHA13 PCDHA2 PCDHA3 PCDHA4 PCDHA5 PCDHA6 PCDHA7 PCDHA8 PCDHA9 PCDHAC1 PCDHAC2 PCDHB10 PCDHB9 PCGF5 PCP4L1 PDE7B PDK4
PDP1 PDPK1 PDPK2P PDXP PDZD4 PEX5L PGAP4 PGM2L1 PHACTR2 PHACTR3 PHF20L1 PHYHD1 PHYKPL PIANP PIRT PITPNM3 PKIA PLCXD2 PLD1 PLEKHA6 PLEKHA7 PLEKHH1 PLPPR5 PLXDC2 PLXNA4
PMEPA1 PMP2 PNCK PNKD POGK POGLUT3 POU3F2 PPARA PPARGC1B PPM1K PPP1R1A PPP1R1B PPP1R9A PPP1R9B PPP2CA PPP2R2C PPP4R2 PPP4R4 PRAG1 PRDM16 PREX1 PRKAA2 PRKAG2 PRKAR2A PRKCB
PRKCG PRKG1 PRMT8 PRRT1 PRRX1 PSAT1 PSD2 PSMG4 PTAR1 PTPN13 PTPN14 PTPN5 PWWP2B QKI QSER1 RAB23 RAB27B RAB39B RAB40C RAB6B RAB9B RABL6 RALGAPA2 RAP1GDS1 RASD2
RASGRF2 RASSF4 RASSF8 RBBP4 RBFOX1 RBFOX3 RBM17 RBM20 RBM6 RBMS3 REEP3 RELCH RELL1 REPS2 RERG RFFL RFTN2 RFX4 RGMA RGS7BP RGS8 RHBDD2 RHOBTB3 RIC8B RIMS1
RNF103-CHMP3 RNF112 RNF135 RNF150 RNF157 RNF182 RNF19A ROBO2 RPL27A RPS6KA6 RTKN RUFY3 RUNDC1 RUNDC3B S1PR3 SALL1 SAMD5 SAV1 SCAF11 SCAI SCN2A SCN2B SCN4B SCN8A SCOC
SCRT1 SEMA6A SEMA6B SEPTIN3 SERF1A SERF1B SERTAD4 SEZ6 SEZ6L2 SFRP2 SFXN1 SGIP1 SGMS2 SGPP2 SGSM1 SGTB SH2D5 SH3BP1 SH3RF2 SHANK2 SHANK3 SHC4 SHISA9 SLAIN1 SLC14A1
SLC16A14 SLC16A9 SLC18B1 SLC24A2 SLC24A4 SLC25A13 SLC25A18 SLC25A23 SLC25A27 SLC25A40 SLC2A13 SLC32A1 SLC35D3 SLC35F1 SLC35F3 SLC38A2 SLC39A11 SLC40A1 SLC41A1 SLC44A1 SLC44A2 SLC47A1 SLC47A2 SLC5A7 SLC7A2
SLCO3A1 SLITRK4 SLITRK6 SLMAP SMAD1 SMAD5 SMAD9 SMAP2 SMIM10 SMIM10L2A SMIM10L2B SMOC2 SNAP47 SNCA SNHG8 SNORC SNRPN SNURF SOCS3 SORBS2 SORCS1 SOWAHA SOWAHC SOX2 SPART
SPATA18 SPHKAP SPOCK3 SPTBN1 SPX SQSTM1 SSBP2 SSBP4 SSPN ST7L ST8SIA3 STARD4 STEAP2 STMN3 STON2 STRIP2 STRN STX1B STXBP5L STXBP6 SUB1 SUSD4 SV2B SVIP SVOP
SYN2 SYNDIG1L SYNE1 SYNPO SYNPO2 SYNPR SYT13 SYT3 SYT4 SYT7 SYTL4 SYTL5 TAF4B TANC2 TCF4 TDRD9 TEAD1 TEF TEKT1 TENM2 TESPA1 TGFB2 TGFBR1 TGFBR3 THOC3
TIAM2 TIMP2 TJP2 TLN1 TLNRD1 TLR4 TMCC3 TMED10 TMEM121B TMEM130 TMEM170A TMEM178A TMEM196 TMEM200B TMEM25 TMEM63C TMOD2 TMTC1 TMTC2 TMTC4 TOGARAM2 TOMM5 TP53INP1 TPM3 TRA2A
TRAPPC11 TRAPPC6B TRERF1 TRIM13 TRIM47 TRIM56 TRIM59 TRIM9 TRMT13 TRNP1 TRPS1 TTC7B TUSC3 TWSG1 UBE2D3 UBE2QL1 UBE2T UBR3 UHRF1 UNC13A UNC5A UNC80 USP34 USP40 USP53
USP54 VANGL2 VAT1L VPS13A VSIR VSTM2A VSTM2L WASF2 WDR11 WIPF3 WLS WSCD2 XKR4 YAP1 YJEFN3 YPEL1 YWHAG ZBTB20 ZBTB41 ZC3H12C ZC3HAV1 ZCCHC12 ZCCHC18 ZDHHC23 ZEB2
ZIC2 ZMAT1 ZMAT2 ZNF326 ZNF385B ZNF503 ZNF521 ZNF638 ZNF652 ZNF667

Set: HD Grade 2 Markers In Human Caudate Nucleus (HG-U133B) GSE3790
Study: GSE3790
